Organism: Homo sapiens
Source: Enrichr library LINCS L1000 Chem Pert
Set type: genes differentially expressed after treatment with a drug or compound
Resource: https://clue.io/

Up-regulated or higher (112):
A2M, AARS1, ABCC3, ABCG2, ACKR3, ADH1B, ADRB2, AGT, AHNAK2, AHR, AKAP12, ALDH1A1, ANG, AOC3, APOC1, ARHGAP29, ASPH, C1orf115, C3, CAV1, CAV2, CD163, CD47, CD52, CDH1,
CDKN1C, CHST15, CLDN10, CYFIP2, CYP1A1, DDIT4, DEPP1, DFFA, DNMT3B, EDNRB, ELOVL5, EPS8, F2RL1, FCGBP, FHL1, FYN, GEM, GNG11, GPC4, GULP1, HEBP1, HERPUD1, HEY1, HLA-DQA1, HSPB8,
IER3, IQGAP2, ITM2A, KCNMA1, KLF9, LMO3, LTA4H, MAN1A1, MAOB, MET, MMD, MME, MPDZ, MTSS1, MYH10, MYH11, NAV2, NFIL3, OXA1L, PCK1, PCK2, PER1, PHGDH, PKIG, PLAAT3,
PLIN2, PLS1, PMAIP1, PRKAR2B, PRKCH, PTGDS, PTPRM, RGCC, RGS1, RGS2, RNASE4, RNF128, SEMA6A, SERPINA1, SGCE, SHTN1, SLC1A1, SLC2A3, SMPDL3A, SNX10, SPON1, STEAP1, STOM, STXBP1, SYBU,
SYNGR3, TCIM, TIPARP, TMSB15A, TNNT1, TPD52, TPSAB1, TSC22D1, TXNRD1, UGT2B17, VAT1, VSIG4

Down-regulated or lower (42):
NFATC3 CCNE2 MARCKS S100A9 CCL5 LRRC41 PDLIM1 SHCBP1 TBX2 MICALL1 ID1 ID4 SH3YL1 SORBS3 KRT17 CD58 PIK3CA CCL2 S100P TBC1D9B C6orf62 S100A8 TAX1BP3 EFS TLCD3A
TNNC1 TLE4 LMNB1 SRSF7 CBR3 PTX3 KIF20A ADCY7 ALCAM LGALS3BP DOCK10 GABRP TRA2A ADI1 CCDC92 FXYD3 SRSF6

Set: LJP008 HA1E 24H-entinostat-0.37
